Organism: Mus musculus (genes given as human orthologs)
Source: ChEA3 benchmark signatures
Content: genes that go up after a single transcription factor is knocked out, knocked down or overexpressed (GEO study)

Genes (298):
PZP, PPP1R3C, ALDH1B1, GRINA, ARL5A, GSTP1, AGT, LCN2, HSD17B6, APOC2, CD302, ANGPTL3, SDS, SERINC1, APRT, TSPAN31, NDUFS3, PGK1, LAMP2, ITIH4, HECTD1, RPL41, NNMT, CEACAM1, APCS,
INSIG2, FBP1, UQCRC2, PPIA, CALR, DHRS1, ACADVL, FABP2, IYD, UQCRFS1, RBP4, MIA2, PROZ, NDUFA13, ACSL5, RMDN3, APOA4, ATP6V0C, GJB2, NDUFV3, MTTP, LGALS8, CCDC142, MDH2, CREB3L3,
ASL, H3-3B, CROT, HADHB, TM4SF4, AKR1A1, ABCG5, APOA5, FMO5, PCBD1, SLC10A1, TCN2, F12, ITIH1, SDHD, NDUFC1, MANF, IGF1, TMEM176B, PNPLA7, SUCLG1, ELOVL5, PNPO, SLC25A5, RNF149,
PPIB, HAO1, ITIH3, APOB, VPS28, LGALS1, HACD2, PROC, VDAC2, XIST, TUBA1B, POLR2L, HAGH, ATP5MC3, PCTP, FLNB, PPP1CA, VTN, ETFDH, SERPINA10, MTARC2, APOC4, YIF1A, RPL34, F13B,
COPB2, PEMT, CLTC, SLC40A1, SCP2, LRG1, ADH5, LACTB2, MORF4L2, GOLGA7, FTCD, BSG, PTMA, COXFA4, TMSB4X, FAU, C4BPA, VNN3P, CIDEB, RPL19, HEBP1, RPL36A, COX7A2, CYCS, CYP39A1,
LAMP1, MMADHC, NIT2, ATP5MK, RPL3, CPT1A, LGALS9, TMEM243, AGPAT3, PTPRF, EIF5, COX5A, RRBP1, GYS2, TPI1, ATOX1, PHYH, RPS27A, PDIA3, AMBP, ZBED5, ECH1, SLC25A47, ATP5F1C, AMDHD1,
HSP90AB1, ATP6V0D1, SLC16A7, CALM2, RPS14, TMA7, NEAT1, CRELD2, SLC25A13, IAH1, FADS2, FGL1, ATP5PB, ARFGAP2, PLG, PLIN2, TMEM147, RAPGEF4, OSBPL1A, WFDC2, NDUFB7, ATP5F1A, HIGD2A, RIDA, BHMT2,
ACTB, ID3, CBR1, SERPINC1, PRELID1, PARK7, RPL13A, UQCRB, NDUFS2, NDUFS5, RPL10A, CCT6A, MRPL12, ATF5, UOX, AP2M1, ST3GAL5, ACOT13, GRHPR, MTARC1, UBA52, HSPA5, PGLYRP2, P4HB, COA3,
MEG3, FABP1, PRDX1, LSR, ANXA5, C8A, COPS6, ATP5PD, ID2, TUBB2A, UQCRH, KRT18, LDHA, ATP5MC1, PERP, AHSG, GRN, SMOC1, NDUFC2, TIMM23, SUCLA2, ABCB11, EEF1A1, ADH1A, ENO1,
SERPIND1, ATP6AP2, RAB1A, DCN, LAP3, APOM, GSTM3, NDUFA6, COX6A1, CYC1, HACL1, CTSC, NDUFA2, ELOVL2, HGD, CYP17A1, GOT1, RPL39, KMO, CP, CSAD, HOPX, F10, OPLAH, CRP,
SDC2, ASS1, F2, CTSZ, SLC25A15, MMD2, FAM162A, COX6B1, EI24, MCFD2, SLC17A3, PGAM1, APOA1, HEXA, GSTT2, SDC1, ARG1, C4B, C8B, CALD1, FADS1, MRFAP1, GC, NME2, SFXN1,
TSTD1, S100A10, CLU, GCLC, PDCD6, COX5B, ATP5F1B, CPS1, GNS, AFM, BDH1, ACAD11, HSP90B1, USO1, SLC25A3, LHPP, TUBA4A, CTSA, SAR1B, HAX1, APOF, ACSM1, XBP1

Experiment: KLF15 DEFICIENCY MOUSE GSE7137 CREEDSID GENE 675 UP
